Candesartan
Homo sapiens, Enrichr library LINCS L1000 Chem Pert Consensus Sigs

Set type: genes differentially expressed after treatment with a drug or compound
Resource: https://maayanlab.cloud/sigcom-lincs/#/Download

Up-regulated or higher (245):
ABCG2, ABLIM1, ACAT2, ACP5, ACSL3, ACTN1, ADAMTS1, ADD3, ADH5, AEBP1, AKAP11, ALDH1A2, ALDH2, ALDH3A2, AMD1, AMDHD2, ANK3, ANP32E, ANXA3, ANXA6, APOBEC3B, ARHGEF18, ARHGEF3, ASRGL1, AUTS2,
B4GALT6, BMI1, BPI, C2CD2, CA12, CASP10, CASP3, CCN3, CCNE2, CD1D, CD200, CD69, CD74, CDC6, CDK1, CEACAM8, CEP55, CEP70, CFI, CHL1, CKB, CLCA2, CNBP, COG2, COL18A1,
COL6A1, COL6A2, COL9A2, CPM, CRIP1, CRIP2, CRYBG1, CSRP1, CTSZ, CUX1, CX3CL1, CXCL5, CYCS, CYP24A1, CYP4F3, DAPK1, DCT, DLD, DLST, DNAJC9, DNTT, EIF3B, ELP5, EMP3, EMX2,
EPHX2, EYA2, FAM3C, FCN1, FKBP14, FLG, FLRT3, GALNT14, GASK1B, GNAI1, GPER1, GPX3, GSTA4, GSTP1, GULP1, HACD1, HDDC2, HDHD3, HIPK3, HIRA, HLF, IARS2, ID4, IDH3A, IL13RA2,
IL6ST, INPP4B, KAZN, KLK10, KLK11, KLK5, KPNA4, KYNU, LCN2, LCP2, LEF1, LGALS2, LMO4, LRBA, LSP1, LTA4H, LTBP3, LTF, MAGED1, MAP7, MCM6, MDFIC, ME1, METRN, MICU2,
MLLT11, MLPH, MMP12, MPHOSPH8, MREG, MRPL3, MRPS2, MSL1, MSMO1, MTA1, MTDH, MYB, MYH10, MYRF, NAMPT, NAP1L3, NCAM1, NCOR2, NDFIP1, NDUFV1, NHERF1, NME4, NQO1, NQO2, NXN,
OAT, OLFM4, OXR1, PAK1, PALLD, PCK1, PDAP1, PDGFRA, PDSS1, PDZK1IP1, PEG10, PER3, PEX3, PGAM1, PGGHG, PLA2G2A, PLBD1, PLCB1, PLOD2, PMM2, POU2AF1, PREPL, PRRX1, PRUNE2, PSIP1,
PTBP3, QPCT, QPRT, RAD23B, RBPMS, RETREG1, RHOB, RIPK4, RNF130, RNH1, RORA, RPIA, RPL39L, RPS4Y1, RPS5, RXRA, S100A12, S100A8, SCD, SCEL, SCN3A, SCNN1A, SELL, SEMA4D, SHTN1,
SLC12A1, SLC1A1, SLC25A1, SLC25A46, SLC39A4, SLC47A1, SLC5A6, SLC7A7, SMAD1, SMC1A, SORBS2, SPP1, SPTAN1, SREBF1, SRSF1, SRSF7, ST18, ST6GALNAC5, STK26, STK3, STUB1, SULF1, SULT1A1, SUN1, SVIL,
TCAF1, TFPI2, TIAM1, TNFAIP2, TNIP1, TNS3, TPD52L1, TSPAN7, TTC3, TYRO3, TYRP1, U2AF1, UBP1, UQCRFS1, VCAN, WAC, YME1L1, YWHAE, ZDHHC6, ZFAND5

Down-regulated or lower (245):
A2M, ABHD3, ACAA2, ACKR3, ACTA2, ACTG2, ADAM9, ADGRG2, ADIRF, ADM, ADO, AGTR1, AHSP, ALAS2, ALCAM, ANOS1, ANPEP, ANXA1, APOC2, APOD, AQP3, ARAP2, AREG, ARNT2, ASAP2,
ATP8B1, BCAS1, BEX1, BTG1, C1QB, C2CD5, C3, CANT1, CAST, CCL4, CCN2, CD36, CD44, CD72, CD8A, CD8B, CD9, CD96, CDH1, CFD, CFH, CGA, CHST1, CLIC1, CLU,
COL3A1, COL5A2, CPA3, CST1, CST4, CST7, CTSW, CX3CR1, CXCL14, CXCL2, CYB5A, CYP4B1, CYTL1, DAXX, DCK, DDIT3, DDX3Y, DHDDS, DLK1, DYSF, E2F2, E2F3, EEF1A2, EGR1, EGR2,
EIF1AY, ENPP1, EVI2A, F3, FABP4, FBXL14, FBXW12, FCGBP, FGF13, FGFR2, FILIP1L, FKBP4, GAD1, GADD45A, GC, GDF15, GOLGA8A, GOLGA8H, GPR137B, GRB7, GREM1, GZMA, GZMK, HBB, HBEGF,
HMGCS2, HOPX, HSD17B2, HSPA4, IFI27, IFI6, IFIT1, IGF1R, IL1R2, IMPDH2, INHBA, INHBB, ISG15, ISG20, KAT2B, KCNJ2, KDM5D, KIF1A, KLRK1, KRT13, KRT14, KRT15, KRT23, KRT5, LAMP5,
LAP3, LBH, LMO2, LPIN2, LPL, LSM5, LYPLA1, MBOAT7, MBP, MEIS1, MGLL, MSANTD2, MT1E, MT1F, MT1G, MT1H, MT1HL1, MT1M, MT1X, MT2A, MTCL1, MX1, MYBPC1, MYH11, NDE1,
NNMT, NOTCH2NLA, NPAS2, NTRK2, OXA1L, OXTR, PAN2, PCDH17, PCNA, PCSK6, PDGFD, PDLIM5, PF4, PFDN4, PHLDA1, PID1, PIEZO2, PIP, POLR1B, PPARG, PPOX, PPP1R16B, PRB3, PRF1, PRR4,
PTPRE, PTPRN2, QSOX1, RABGAP1, RASGRP3, RASSF2, RGCC, RGS16, RGS5, RLN2, RPS17, RTN1, RTN2, S100A2, S100P, SCD5, SCGB2A2, SEC14L1, SEC61G, SERPINF1, SERPING1, SEZ6L2, SLC12A2, SLC30A1, SLC35G2,
SNCA, SPINK1, SPON2, SPRR3, STC2, STK10, STT3A, SUPV3L1, SWAP70, SYNM, SYT1, TARBP1, TFF1, TFF3, TFR2, TGIF1, THBS1, TIMP1, TM6SF1, TMED7, TMSB15A, TNFAIP6, TPBG, TPM2, TRIM29,
TRIM36, TRIM8, TXLNA, TXN, TXNL1, TYROBP, UCP2, USP7, VEGFA, VWF, WDTC1, WWP1, XCL1, ZCCHC2, ZNF160, ZNF331, ZNF395, ZNF586, ZNF587, ZW10
